GSE155064 LowBCAA-Diet Males Mm QuadMuscle
Homo sapiens, Enrichr library Diabetes Perturbations GEO 2022

Study: GSE155064
Set type: genes differentially expressed in disease samples or models against controls
Resource: https://appyters.maayanlab.cloud/#/Gene_Expression_T2D_Signatures

Down-regulated or lower (171):
A1CF, AADAC, AADAT, AASS, ABCB11, ABCC2, ABCC6, ABCG5, ACOT1, ACOT12, ACOX2, ACSM1, ACSM3, ADGRF3, ADH4, ADRB1, AFM, AGMAT, AGXT, AGXT2, AHSG, ALB, ALDOB, AMBP, AMDHD1,
ANGPTL4, APOA1, APOA2, APOA4, APOA5, APOB, APOC1, APOC2, APOC3, APOF, APOH, APOM, AQP9, ARG1, ASGR1, ASGR2, ASPG, ASS1, AZGP1, BAAT, BBOX1, BHMT, C8A, C8B, C9,
CBS, CDHR5, CEBPD, CFHR2, CFI, CIDEA, CIDEB, CLDN3, COLEC10, CPA1, CPN2, CPS1, CREB3L3, CYP17A1, CYP7A1, CYP8B1, DDIT4, DIO1, DMGDH, DNAJC22, DPYS, DSP, EHHADH, ELOVL2, ELOVL3,
ENTPD8, ETNK2, F12, F13B, F2, F5, F7, F9, FABP1, FABP2, FETUB, FGF21, FGG, FOXA2, FOXA3, GC, GCGR, GCKR, GJB1, GJB2, GLTPD2, GNMT, GOLT1A, HAAO, HAO1,
HGD, HGFAC, HMGCS2, HNF4A, HPD, HRG, HSD17B13, HSD17B2, HSD17B6, IGFBP2, INHBC, INHBE, ITIH1, ITIH2, ITIH3, ITIH4, IYD, KNG1, LECT2, LIPC, LIPG, MAT1A, MBL2, MFSD2A, MGAM,
MIA2, MYCL, NR0B2, NR1I2, NR1I3, OTC, OTOP1, PAH, PCBD1, PCK1, PDK4, PGLYRP2, PIGR, PIPOX, PLA2G12B, PLG, PNLIP, PON1, PZP, RAB17, RBP4, RGN, SEC14L2, SEC14L4, SEMA4G,
SERPINC1, SERPINF2, SLC22A1, SLC25A13, SLC25A47, SLC27A2, SLC27A5, SULT1B1, TDO2, TMPRSS6, TMT1B, TTC24, TTPA, TTR, UGT1A1, UGT1A9, UGT2A3, UGT3A2, VNN1, XKR9, XYLB
